Organism: Homo sapiens
Source: CM4AI KOLF21J CRISPRi Gene Perturbation Atlas, Harmonizome

Up-regulated genes (236):
BPIFC, ANP32E, IZUMO4, OR6B1, UBXN10, CDAN1, PLAC8, C8orf74, KRTAP13-4, ZC3H11D, CSNK2A3, PTGDR, IMPA2, WTAP, CIITA, NFXL1, C1orf141, BSND, GULP1, TACO1, HGD, MAMDC4, SIM2, PRDM16, TEKTL1,
XYLT1, ANKRD62, USF1, CCDC183, NYX, LY9, CES5A, ZNF679, VTN, PRSS33, HDAC10, KIF13A, STRIT1, CALHM3, PRSS37, LRRIQ3, CFHR4, ADGRG1, CEACAM16, RNF183, LOC124900192, SMIM41, TIGD3, SAG, RERGL,
TMEM86A, ENPP6, OR8D4, VWA5B2, SPCS1, IL16, LSM8, FAM135B, GATA6, GABRA4, BNC1, SEMA3G, ALOX15B, CTNND1, IRX5, ZPBP, SMIM28, TTC9B, NPB, SMPD1, AMN, TGM3, ALOX5AP, TSPYL6, PTGER1,
ZNF503, ESR1, HLA-DPA1, PODNL1, SIK1, BTK, PENK, DLX2, CMTM2, CIMAP1B, TRIM29, RASGRP3, MSMP, CXorf65, H1-6, GCGR, ASCL2, PRKACB, BOK, CBX8, PRICKLE4, CCN5, AHRR, RHEX, COMT,
ADAMTSL4, PRM1, ZNF703, CD200R1L, CLCA1, FGF22, NXPH4, LOC112694756, BRICD5, CABS1, GOLGA6L10, NAT1, TAS2R19, LOC107986837, ARHGEF15, ABCC3, RNF17, B4GALNT2, LYL1, WDR46, CATSPERD, RBM47, FIBP, LRRC7, ALKBH2,
KCNN3, ADGRG3, LOX, BRDT, ADAP1, CSTL1, DCN, KRTAP8-1, NLRP6, SEPTIN9, TRIM6, GOLGA8H, MORN5, DNAJA2, EPX, CDC42, SBSPON, MINAR2, CENPT, PTPRG, GPR75, THRSP, PLEKHG7, SLC51B, GJD2,
CEP192, PLA2G4E, GMFG, TLDC2, OXGR1, POTEJ, THSD1, CX3CL1, HAS1, CEP43, CGB3, LOC124903233, RHOH, DLK1, PRKCH, DCT, BAHCC1, GALNTL5, ATP10B, SLC2A7, TIMD4, TEX48, SLC8A3, PRPF18, C4BPA,
PDCD1LG2, PLIN1, BDKRB2, VMO1, CA9, CCN3, SPINT4, ARRB1, TEX101, S1PR1, FAM3D, NTRK2, EFS, SPNS3, MZT1, FAM221B, MRPL30, BRINP3, NR2F1, RSPH14, CCNI2, MYF5, CROCC2, SLC35G5, NELFB,
NIBAN1, ST6GALNAC4, TNFRSF18, ELMO3, PCDHGA6, TMPRSS7, LRIT3, LY6K, OTOF, ANKRD30B, CLEC4D, VASP, GNAT1, SEC31A, POU4F1, CEBPA, FABP1, PNMA6F, C1QTNF2, GLYAT, CABLES1, SHOX2, GASK1B, VIPR2, SLC25A52,
KYNU, COLEC10, GPR35, GDF7, SLC28A1, IMPG2, HAPSTR2, ABRA, ART1, OR14A16, KLRC3

Silenced gene: KIF1B
